SLC25A12
Homo sapiens, Enrichr library LINCS L1000 CRISPR KO Consensus Sigs

Set type: genes differentially expressed after knockdown, knockout, mutation or overexpression of the named gene
Resource: https://maayanlab.cloud/sigcom-lincs/#/Download

Up-regulated or higher (241):
ADORA2B, CRYBG1, GNAQ, PLA2G2A, LPAR6, RPS5, AKR7A2, CMPK1, IFT20, IL2RG, CD3D, CLDND1, ERLIN2, ZG16, BIN2, GPA33, STK10, LY86, IFT52, JPT1, INSIG1, ADI1, PLPBP, TMOD1, TOMM22,
AAGAB, PXMP2, ZBTB18, PPP2R3C, LCP2, COQ2, RWDD3, LGALS2, CLEC11A, TFF1, FCGRT, CCP110, FLOT2, SSX2IP, GTPBP8, PTP4A2, MAP2K6, FAR2, TMEM168, CDH6, LZTFL1, RFK, TBC1D31, APOC2, CCNB2,
DCXR, RGS10, RPL26L1, ITM2C, ITGAE, AK4, AKR7A3, SLC35A5, PLAT, DOK5, MAD2L1, NOL11, TDP1, PBK, ACAT2, GBA3, RPS4Y1, BUB3, NAT1, SUB1, ASH2L, POLE2, EIF1AY, SATB2, LTA4H,
PKIG, SAR1B, EMP3, CD177, TMEM158, IKBKE, PTTG1, THBS1, TMEM183A, TMEM100, ST3GAL6, VCAM1, SERPINE2, MSMO1, CD48, SLC22A4, NIPSNAP2, RARRES1, UGT2B17, EFCAB11, RAD51, DPYD, BATF3, PSMB3, SCD,
LRRC59, CLCA4, RNF14, ARPC5, NUSAP1, NME7, NAV3, ECI2, ARHGDIB, SORD, COX16, PEX2, CD2, TMEM14B, CD300A, RMND1, NHERF1, SLC2A4RG, ACTR6, PRPF4, KRT20, CDCA4, ABHD10, CASP10, BIRC5,
MED7, PTX3, CASP1, HADH, LSM1, APOC1, SLC26A3, CYCS, STAR, NEK4, COMMD8, ELOVL6, NUP85, FAM3C, FABP7, SPINK4, ADD3, KDELR3, CETN2, HMGN4, AGA, RPA3, DHCR24, BNIP3L, DLGAP5,
STEAP1, EAPP, CSTA, OLFM1, FABP1, ERAL1, POLDIP2, PCTP, EVI2A, CHPT1, LIPT1, FKBP14, MYB, TXNDC9, UGT2B28, MS4A6A, TMEM38B, OGFOD3, THAP12, CTSO, NUP37, TBC1D9, PRKAR2B, UGCG, SUMO3,
CALML4, MRPS7, SULT1B1, VBP1, GSTO1, CLCA1, IGFBP2, CDKN2C, SIVA1, ICAM2, HMGCR, SEH1L, ZCCHC10, MUC2, DAZAP2, CHL1, CNOT8, MAT2B, LYZ, RMI1, SPA17, TSPAN12, TMT1A, HOXC6, SLC4A4,
TPK1, PSME1, SRGN, PAQR3, ASNSD1, ERGIC3, COPS4, KDM5D, NPTX2, PLEKHF2, PITPNC1, FBXO3, PRKACB, GLRX5, CPVL, TAF5, THAP1, PRR7, ZDHHC6, DSCC1, PPP1CC, MDK, WASF1, DCK, UBE2N,
FCGBP, PSMD10, AOC1, FECH, MDFIC, APOO, EIF4E, HMGB3, LOX, FAM171A1, PLAC8, CRY1, MS4A12, KRT19, NRN1, TMEM14A

Down-regulated or lower (247):
JMJD1C, DIPK1A, AP3D1, S100A11, NIT1, ADH1B, GPX3, DYNC1LI2, IFIT1, USP47, IFI44L, NPIPA1, SULT1C2, CDKN1A, SLCO4A1, GSE1, AGR2, RASGRP3, EGR2, SERPINE1, MGRN1, CRISP3, PLPP3, PCDH17, RNASE1,
COL4A1, SORBS1, DLC1, CHD9, TLN1, TACC2, FABP4, FGG, NFKBIE, CXCL5, SLC75A1, FHL1, A2M, KLK5, GRIA2, HSPA1A, TUFT1, ATF4, PPL, IER5, LY6E, SERPINB2, S100A9, TPSAB1, LGALS3BP,
KLF6, CEACAM6, ALAS1, PDE4DIP, LRRFIP1, AUTS2, AOC3, OAS2, FLNA, IFI6, BTG1, TUBA4A, MN1, MYH11, KIF13B, PPP1R3C, AKR1C1, MCL1, CCND2, SMTN, SH3BGRL, GSN, ERMP1, ORM1, TBX2,
KANK1, HSPA2, KLF5, FGA, ACTN4, MAP7, DES, RBPMS, XAF1, ZMYM2, SLC3A2, NOTCH3, OAS1, MBNL2, AKR1C3, MVP, MMP2, ISG15, PTPRK, PLXNB2, SRD5A1, IGF1R, GAREM1, ASPH, VWF,
ASPN, GDF15, EML3, QPCT, TNNC1, ANKRD11, TPSB2, STK26, SEMA3C, CRYAB, S100P, PHACTR2, EGR1, TGFB1, INAVA, NRCAM, SETBP1, GNAS, NFATC3, PON3, TSPAN8, MEIS1, IRS2, SMARCC2, TRIO,
TFPI2, JMJD6, BRD4, TCF7L1, PERP, NOTCH1, MTF2, ZNF281, ARNT2, DOCK9, TESC, GPNMB, SEC62, DUSP4, FOXO1, RBMS1, IGSF3, TGFBI, PLEKHA5, STC2, TRIB3, SECISBP2L, BCHE, BASP1, PPP1R15A,
TSC22D2, TOX3, SLC38A1, PAX5, SLC7A5, STAT6, MYC, ARHGEF40, TIPARP, ID1, FN1, FGB, HSPB8, ZBTB16, COQ8A, DDX3X, MECOM, ACTG2, JUP, KRT7, RHBDF1, MX1, OAS3, SLPI, UBE2L6,
APOD, PHLDA1, SRC, GNG11, CYP4B1, FAM50A, CHD4, RGS5, PEG10, ADIPOQ, ACSL1, FSTL3, PFKP, FLRT3, AMOTL2, SPINK1, ANXA3, FNDC3B, TENT5A, IRS1, NAV2, AREG, STUB1, HOPX, SERPING1,
RND3, MITF, TNS1, INA, IFI27, MGLL, INHBB, INPP4B, KIF5B, MACF1, ZMIZ1, ECM1, TPM2, MAF, SNAP25, SIK1, MET, PHLDA3, IFIT3, GADD45A, TNFRSF21, EREG, IGF2R, HERC6, ACADVL,
AZGP1, ETS2, ENAH, RGS16, EPS8L2, PLCB4, CEBPB, CHAC1, PFKFB3, KLHL41, RIN2, GULP1, AKR1C2, PGC, GSTP1, LIMCH1, CADM1, PAM, KRT23, FILIP1L, DNAJA3, AMIGO2
